# CPD003 MCF7 24H-equilin-10.0

Organism: Homo sapiens
Source: Enrichr library LINCS L1000 Chem Pert
Set type: genes differentially expressed after treatment with a drug or compound
Resource: https://clue.io/

Up-regulated or higher (16):
- AURKA (aurora kinase A)
- BAZ2A (bromodomain adjacent to zinc finger domain 2A)
- CYP3A43 (cytochrome P450 family 3 subfamily A member 43)
- DYNLL1 (dynein light chain LC8-type 1)
- EGF (epidermal growth factor)
- GABBR2 (gamma-aminobutyric acid type B receptor subunit 2)
- H2BC8 (H2B clustered histone 8)
- KDM4A (lysine demethylase 4A)
- LGALS4 (galectin 4)
- MEST (mesoderm specific transcript)
- NPM1 (nucleophosmin 1)
- NR0B1 (nuclear receptor subfamily 0 group B member 1)
- NR0B2 (nuclear receptor subfamily 0 group B member 2)
- POP4 (POP4 ribonuclease P/MRP subunit)
- PPID (peptidylprolyl isomerase D)
- ZNF83 (zinc finger protein 83)

Down-regulated or lower (8):
- CAV2 (caveolin 2)
- LHX1 (LIM homeobox 1)
- AP3S2 (adaptor related protein complex 3 subunit sigma 2)
- PDGFRL (platelet derived growth factor receptor like)
- ADRA1A (adrenoceptor alpha 1A)
- FLJ42627 (uncharacterized LOC645644)
- GNL3L (G protein nucleolar 3 like)
- CCDC85B (coiled-coil domain containing 85B)
